Organism: Homo sapiens
Source: Harmonizome dataset CMAP Signatures of Differentially Expressed Genes for Small Molecules
Set type: small molecule perturbation
Association: gene-small molecule associations by differential expression of gene following small molecule perturbation
Measurement: gene expression by microarray

Increased expression (100):
- PDE4DIP (phosphodiesterase 4D interacting protein)
- IFITM1 (interferon induced transmembrane protein 1)
- PCDHB11 (protocadherin beta 11)
- NOL12 (nucleolar protein 12)
- TP63 (tumor protein p63)
- PTHLH (parathyroid hormone like hormone)
- SLC35D1 (solute carrier family 35 member D1)
- PHF1 (PHD finger protein 1)
- RALGPS2 (Ral GEF with PH domain and SH3 binding motif 2)
- CLPS (colipase)
- ICOSLG (inducible T cell costimulator ligand)
- BAIAP3 (BAI1 associated protein 3)
- MED16 (mediator complex subunit 16)
- ATXN3 (ataxin 3)
- GADD45GIP1 (GADD45G interacting protein 1)
- SOCS1 (suppressor of cytokine signaling 1)
- ATP11A (ATPase phospholipid transporting 11A)
- CAMK2B (calcium/calmodulin dependent protein kinase II beta)
- MLANA (melan-A)
- CDH8 (cadherin 8)
- MC5R (melanocortin 5 receptor)
- VASH2 (vasohibin 2)
- ETV6 (ETS variant transcription factor 6)
- TGM2 (transglutaminase 2)
- SERHL2 (serine hydrolase like 2)
- FGD1 (FYVE, RhoGEF and PH domain containing 1)
- LIN7A (lin-7 cell polarity scaffold A)
- MAPK14 (mitogen-activated protein kinase 14)
- ITPR1 (inositol 1,4,5-trisphosphate receptor type 1)
- VPS50 (VPS50 subunit of EARP/GARPII complex)
- TK2 (thymidine kinase 2)
- RLN1 (relaxin 1)
- OAS1 (2'-5'-oligoadenylate synthetase 1)
- TBX5 (T-box transcription factor 5)
- APOM (apolipoprotein M)
- IL6R (interleukin 6 receptor)
- ZRSR2P1 (ZRSR2 pseudogene 1)
- CASP10 (caspase 10)
- KDELR3 (KDEL endoplasmic reticulum protein retention receptor 3)
- ZCCHC24 (zinc finger CCHC-type containing 24)
- OSGIN1 (oxidative stress induced growth inhibitor 1)
- RNF208 (ring finger protein 208)
- XYLT1 (xylosyltransferase 1)
- CLGN (calmegin)
- CLDN11 (claudin 11)
- CPNE7 (copine 7)
- DTNA (dystrobrevin alpha)
- KIAA0319L (KIAA0319 like)
- HNRNPM (heterogeneous nuclear ribonucleoprotein M)
- TFEB (transcription factor EB)
- TEF (TEF transcription factor, PAR bZIP family member)
- NUPR1 (nuclear protein 1, transcriptional regulator)
- DDX51 (DEAD-box helicase 51)
- SPRY2 (sprouty RTK signaling antagonist 2)
- CLDN17 (claudin 17)
- AP4E1 (adaptor related protein complex 4 subunit epsilon 1)
- TIMP3 (TIMP metallopeptidase inhibitor 3)
- MYL4 (myosin light chain 4)
- MYLK (myosin light chain kinase)
- CARD10 (caspase recruitment domain family member 10)
- OLFML2A (olfactomedin like 2A)
- PDGFB (platelet derived growth factor subunit B)
- CAV2 (caveolin 2)
- PAPPA2 (pappalysin 2)
- CD34 (CD34 molecule)
- KANSL1L (KAT8 regulatory NSL complex subunit 1 like)
- FUT6 (fucosyltransferase 6)
- BIN1 (bridging integrator 1)
- ADAM12 (ADAM metallopeptidase domain 12)
- IGFBP5 (insulin like growth factor binding protein 5)
- SECTM1 (secreted and transmembrane 1)
- PDE1C (phosphodiesterase 1C)
- LRP2 (LDL receptor related protein 2)
- SPRR1B (small proline rich protein 1B)
- FBXL7 (F-box and leucine rich repeat protein 7)
- LOC100131532 (uncharacterized LOC100131532)
- SIK3 (SIK family kinase 3)
- EHBP1L1 (EH domain binding protein 1 like 1)
- CDH12 (cadherin 12)
- SH3BP2 (SH3 domain binding protein 2)
- LAT2 (linker for activation of T cells family member 2)
- IFIT1 (interferon induced protein with tetratricopeptide repeats 1)
- DUSP9 (dual specificity phosphatase 9)
- RIMS3 (regulating synaptic membrane exocytosis 3)
- ATP5MC2 (ATP synthase membrane subunit c locus 2)
- HCFC1 (host cell factor C1)
- WNT16 (Wnt family member 16)
- NUDT18 (nudix hydrolase 18)
- VAMP1 (vesicle associated membrane protein 1)
- CPLANE2 (ciliogenesis and planar polarity effector complex subunit 2)
- MRPL41 (mitochondrial ribosomal protein L41)
- PLEKHF1 (pleckstrin homology and FYVE domain containing 1)
- AFDN (afadin, adherens junction formation factor)
- THBS1 (thrombospondin 1)
- NIPAL3 (NIPA like domain containing 3)
- TNKS (tankyrase)
- SIM2 (SIM bHLH transcription factor 2)
- NRP1 (neuropilin 1)
- TRIM38 (tripartite motif containing 38)
- CTBP2 (C-terminal binding protein 2)

Decreased expression (98):
- FAAP100 (FA core complex associated protein 100)
- DAPP1 (dual adaptor of phosphotyrosine and 3-phosphoinositides 1)
- BTF3P12 (basic transcription factor 3 pseudogene 12)
- CA5BP1 (carbonic anhydrase 5B pseudogene 1)
- LSM14B (LSM family member 14B)
- PNPLA6 (patatin like domain 6, lysophospholipase)
- SH2B3 (SH2B adaptor protein 3)
- ALG12 (ALG12 alpha-1,6-mannosyltransferase)
- DNAJA4 (DnaJ heat shock protein family (Hsp40) member A4)
- S100A9 (S100 calcium binding protein A9)
- RIN2 (Ras and Rab interactor 2)
- CFD (complement factor D)
- LOC729164
- CBX8 (chromobox 8)
- YIF1B (Yip1 interacting factor homolog B, membrane trafficking protein)
- MEFV (MEFV innate immunity regulator, pyrin)
- C1orf105 (chromosome 1 open reading frame 105)
- GLB1L2 (galactosidase beta 1 like 2)
- GSTA4 (glutathione S-transferase alpha 4)
- LZTR1 (leucine zipper like post translational regulator 1)
- GNG4 (G protein subunit gamma 4)
- ZFP69B (ZFP69 zinc finger protein B)
- MAN2C1 (mannosidase alpha class 2C member 1)
- MXD3 (MAX dimerization protein 3)
- TMEM209 (transmembrane protein 209)
- CORT (cortistatin)
- POM121 (POM121 transmembrane nucleoporin)
- HDAC7 (histone deacetylase 7)
- PADI3 (peptidyl arginine deiminase 3)
- PLD3 (phospholipase D family member 3)
- WDR25 (WD repeat domain 25)
- PLEKHM2 (pleckstrin homology and RUN domain containing M2)
- SMIM14 (small integral membrane protein 14)
- LHX6 (LIM homeobox 6)
- PRR4 (proline rich 4)
- GSTT4 (glutathione S-transferase theta 4)
- DEAF1 (DEAF1 transcription factor)
- ERN1 (endoplasmic reticulum to nucleus signaling 1)
- CGA (glycoprotein hormones, alpha polypeptide)
- DSCAM (DS cell adhesion molecule)
- KIFC1 (kinesin family member C1)
- EGFL7 (EGF like domain multiple 7)
- SLC9A5 (solute carrier family 9 member A5)
- PLEKHO2 (pleckstrin homology domain containing O2)
- STRA6 (signaling receptor and transporter of retinol STRA6)
- INO80D (INO80 complex subunit D)
- PIM2 (Pim-2 proto-oncogene, serine/threonine kinase)
- CRLF1 (cytokine receptor like factor 1)
- TRMU (tRNA mitochondrial 2-thiouridylase)
- ARHGEF26 (Rho guanine nucleotide exchange factor 26)
- BTF3P11 (basic transcription factor 3 pseudogene 11)
- TMC5 (transmembrane channel like 5)
- TMEM120B (transmembrane protein 120B)
- ITGA3 (integrin subunit alpha 3)
- ITGA2 (integrin subunit alpha 2)
- STEEP1 (STING1 ER exit protein 1)
- SETD1A (SET domain containing 1A, histone lysine methyltransferase)
- TUT1 (terminal uridylyl transferase 1, U6 snRNA-specific)
- CHM (CHM Rab escort protein)
- PLD2 (phospholipase D2)
- UPK3B (uroplakin 3B)
- SLC44A1 (solute carrier family 44 member 1)
- CNKSR1 (connector enhancer of kinase suppressor of Ras 1)
- PRF1 (perforin 1)
- PARD6A (par-6 family cell polarity regulator alpha)
- GYS1 (glycogen synthase 1)
- SLC7A2 (solute carrier family 7 member 2)
- PCBP3 (poly(rC) binding protein 3)
- GPR19 (G protein-coupled receptor 19)
- KDM8 (lysine demethylase 8 (putative))
- XYLT2 (xylosyltransferase 2)
- SEMA4D (semaphorin 4D)
- PPP2R3B (protein phosphatase 2 regulatory subunit B''beta)
- CSF1R (colony stimulating factor 1 receptor)
- YEATS2 (YEATS domain containing 2)
- DBF4B (DBF4B-CDC7 kinase regulatory subunit)
- THAP7 (THAP domain containing 7)
- BIN3 (bridging integrator 3)
- KLHL25 (kelch like family member 25)
- POMT2 (protein O-mannosyltransferase 2)
- H2AC18 (H2A clustered histone 18)
- ZNF205 (zinc finger protein 205)
- GAMT (guanidinoacetate N-methyltransferase)
- PLEKHG6 (pleckstrin homology and RhoGEF domain containing G6)
- TRPV6 (transient receptor potential cation channel subfamily V member 6)
- DZANK1 (double zinc ribbon and ankyrin repeat domains 1)
- GIT1 (GIT ArfGAP 1)
- HYI (hydroxypyruvate isomerase (putative))
- PIGQ (phosphatidylinositol glycan anchor biosynthesis class Q)
- KRT15 (keratin 15)
- CRABP1 (cellular retinoic acid binding protein 1)
- BBC3 (BCL2 binding component 3)
- FBXW12 (F-box and WD repeat domain containing 12)
- NEK11 (NIMA related kinase 11)
- UBOX5 (U-box domain containing 5)
- CAMK1D (calcium/calmodulin dependent protein kinase ID)
- TMEM212 (transmembrane protein 212)
- SLC8B1 (solute carrier family 8 member B1)

Gene list: atropine oxide-6812
